Organism: Homo sapiens
Source: BioGRID ORCS
Library: CRISPRn (Zavolan, 2017) (CRISPRn, knockout, Cas9)
Format: Pool, phenotype screen
Genes scored: 18671
Analysis: RSA
Hit criterion: Score.1 (Log10 (p-value)) < -4.0
Study: Riba A (2017), PMID 28215525

Hits (171):
- EDC4: Log10 (p-value) -12.8
- TNFAIP3: Log10 (p-value) -11.5
- USP7: Log10 (p-value) -11.5
- TANK: Log10 (p-value) -11.2
- SMCHD1: Log10 (p-value) -11.1
- PHIP: Log10 (p-value) -10.9
- HSPA14: Log10 (p-value) -10.3
- STUB1: Log10 (p-value) -10.1
- ATG9A: Log10 (p-value) -9.91
- PIK3C3: Log10 (p-value) -9.73
- PEX26: Log10 (p-value) -9.31
- CSNK2A1: Log10 (p-value) -9.15
- N4BP1: Log10 (p-value) -8.82
- RALGAPB: Log10 (p-value) -8.69
- PAN2: Log10 (p-value) -8.57
- RACK1: Log10 (p-value) -8.21
- CHIC2: Log10 (p-value) -8.13
- TBK1: Log10 (p-value) -7.96
- TNIP1: Log10 (p-value) -7.94
- RNF2: Log10 (p-value) -7.92
- PGD: Log10 (p-value) -7.83
- L3MBTL2: Log10 (p-value) -7.66
- ATG5: Log10 (p-value) -7.66
- BAZ1B (bromodomain adjacent to zinc finger domain 1B): Log10 (p-value) -7.65
- UBTF: Log10 (p-value) -7.65
- BRD8: Log10 (p-value) -7.56
- ETV6: Log10 (p-value) -7.5
- PCDH9: Log10 (p-value) -7.41
- ING3: Log10 (p-value) -7.35
- TMEM41B: Log10 (p-value) -7.23
- KCTD5: Log10 (p-value) -7.22
- RB1CC1: Log10 (p-value) -7.13
- PHF23 (PHD finger protein 23): Log10 (p-value) -7.04
- MED13: Log10 (p-value) -6.97
- PCGF1: Log10 (p-value) -6.95
- QRICH1: Log10 (p-value) -6.79
- NONO: Log10 (p-value) -6.78
- UBE2L3: Log10 (p-value) -6.73
- ACTR5: Log10 (p-value) -6.71
- ATMIN: Log10 (p-value) -6.57
- CYLD: Log10 (p-value) -6.51
- PPP6C (protein phosphatase 6 catalytic subunit): Log10 (p-value) -6.44
- MGA: Log10 (p-value) -6.36
- CTBP2 (C-terminal binding protein 2): Log10 (p-value) -6.35
- RNF214: Log10 (p-value) -6.34
- MTF2: Log10 (p-value) -6.32
- RBBP4: Log10 (p-value) -6.14
- DYNLL1: Log10 (p-value) -6.11
- CIZ1: Log10 (p-value) -6.05
- NUDT21: Log10 (p-value) -6.03
- AHR: Log10 (p-value) -6.02
- RNASEH2B: Log10 (p-value) -6
- KATNB1: Log10 (p-value) -5.94
- CTBP1: Log10 (p-value) -5.94
- KDM7A: Log10 (p-value) -5.92
- CNOT8: Log10 (p-value) -5.92
- CNOT2: Log10 (p-value) -5.9
- UBXN7: Log10 (p-value) -5.85
- ANKRD17 (ankyrin repeat domain 17): Log10 (p-value) -5.84
- CSNK2B: Log10 (p-value) -5.81
- RERE (arginine-glutamic acid dipeptide repeats): Log10 (p-value) -5.78
- FBRS: Log10 (p-value) -5.76
- IGF2BP1: Log10 (p-value) -5.75
- ZNF277: Log10 (p-value) -5.71
- PPP2R2A: Log10 (p-value) -5.69
- CRAMP1: Log10 (p-value) -5.61
- BTAF1: Log10 (p-value) -5.55
- ADRM1: Log10 (p-value) -5.55
- RREB1: Log10 (p-value) -5.54
- UGCG (UDP-glucose ceramide glucosyltransferase): Log10 (p-value) -5.51
- CNOT6: Log10 (p-value) -5.46
- POLE3: Log10 (p-value) -5.44
- FCHO2: Log10 (p-value) -5.42
- MRGBP: Log10 (p-value) -5.38
- HSPH1: Log10 (p-value) -5.33
- TK1: Log10 (p-value) -5.32
- PPP2R5C: Log10 (p-value) -5.29
- CDK12: Log10 (p-value) -5.27
- MED13L: Log10 (p-value) -5.26
- ATG12: Log10 (p-value) -5.25
- KDM5C: Log10 (p-value) -5.23
- VGLL4: Log10 (p-value) -5.23
- ENO1: Log10 (p-value) -5.23
- ACLY: Log10 (p-value) -5.17
- MAZ: Log10 (p-value) -5.17
- SUPT20H: Log10 (p-value) -5.15
- ATP6V0C (ATPase H+ transporting V0 subunit c): Log10 (p-value) -5.13
- TYW2: Log10 (p-value) -5.08
- PEX12: Log10 (p-value) -5.08
- PPM1G: Log10 (p-value) -5.07
- CDK8: Log10 (p-value) -5.05
- ZFAT: Log10 (p-value) -5.05
- RER1: Log10 (p-value) -5.05
- SINHCAF: Log10 (p-value) -5.04
- ZNF777: Log10 (p-value) -5.02
- SGF29: Log10 (p-value) -5.02
- SRSF5: Log10 (p-value) -4.97
- MYC: Log10 (p-value) -4.97
- RECQL4: Log10 (p-value) -4.95
- POLD1: Log10 (p-value) -4.92
- NSD2: Log10 (p-value) -4.92
- GAK: Log10 (p-value) -4.9
- CSNK2A2: Log10 (p-value) -4.87
- ALDOA: Log10 (p-value) -4.86
- CDYL: Log10 (p-value) -4.82
- CHD1 (chromodomain helicase DNA binding protein 1): Log10 (p-value) -4.82
- ELL2: Log10 (p-value) -4.78
- TADA2B: Log10 (p-value) -4.77
- BOLA2: Log10 (p-value) -4.77
- BOLA2B: Log10 (p-value) -4.77
- KIF20A: Log10 (p-value) -4.74
- LIN28B: Log10 (p-value) -4.71
- FDXR: Log10 (p-value) -4.69
- TYMSOS: Log10 (p-value) -4.68
- PPP1CC: Log10 (p-value) -4.68
- RAD51D: Log10 (p-value) -4.67
- CLN5: Log10 (p-value) -4.67
- CPEB4 (cytoplasmic polyadenylation element binding protein 4): Log10 (p-value) -4.67
- WIPI2: Log10 (p-value) -4.63
- RPS13: Log10 (p-value) -4.62
- DDX6 (DEAD-box helicase 6): Log10 (p-value) -4.6
- IPO11: Log10 (p-value) -4.54
- USP1: Log10 (p-value) -4.52
- RPRD1A (regulation of nuclear pre-mRNA domain containing 1A): Log10 (p-value) -4.51
- EHMT1: Log10 (p-value) -4.5
- ASXL2: Log10 (p-value) -4.5
- TXLNA: Log10 (p-value) -4.48
- RAB34: Log10 (p-value) -4.48
- ACTL6A (actin like 6A): Log10 (p-value) -4.46
- PCNA: Log10 (p-value) -4.45
- ATP6V1C1: Log10 (p-value) -4.44
- STRAP: Log10 (p-value) -4.44
- SHARPIN: Log10 (p-value) -4.43
- ATG7: Log10 (p-value) -4.42
- ATG10: Log10 (p-value) -4.4
- ANKHD1-EIF4EBP3: Log10 (p-value) -4.35
- TAF4: Log10 (p-value) -4.34
- NABP2: Log10 (p-value) -4.34
- TMEM60: Log10 (p-value) -4.31
- AFF4: Log10 (p-value) -4.29
- ZNF267 (zinc finger protein 267): Log10 (p-value) -4.28
- ABRAXAS2 (abraxas 2, BRISC complex subunit): Log10 (p-value) -4.28
- DCP2: Log10 (p-value) -4.28
- LSM14B: Log10 (p-value) -4.28
- STAMBP: Log10 (p-value) -4.27
- RBM5: Log10 (p-value) -4.27
- INO80C: Log10 (p-value) -4.26
- EPC2: Log10 (p-value) -4.24
- H1-4: Log10 (p-value) -4.23
- TAF12: Log10 (p-value) -4.23
- FBXL3: Log10 (p-value) -4.22
- KRTAP4-5: Log10 (p-value) -4.21
- SLITRK1: Log10 (p-value) -4.21
- CHAF1A (chromatin assembly factor 1 subunit A): Log10 (p-value) -4.2
- PHF6: Log10 (p-value) -4.2
- MSL3: Log10 (p-value) -4.17
- TIAL1: Log10 (p-value) -4.16
- ZC3H10: Log10 (p-value) -4.16
- SLC25A28: Log10 (p-value) -4.15
- AIFM3: Log10 (p-value) -4.15
- CHKB: Log10 (p-value) -4.14
- SMARCE1: Log10 (p-value) -4.12
- PTPA: Log10 (p-value) -4.08
- MSL1: Log10 (p-value) -4.07
- ZMYND8: Log10 (p-value) -4.07
- TMEM18: Log10 (p-value) -4.06
- SUPT20HL1 (SUPT20H like 1): Log10 (p-value) -4.06
- KLHL1: Log10 (p-value) -4.04
- TLK2: Log10 (p-value) -4.03
- ZNF639: Log10 (p-value) -4.02
- RBPJ: Log10 (p-value) -4.01

Screen: Negative regulators of NFkB signaling pathway in HEK-293, Interleukin-1 β 0.003 ng/mL
Cells with high reporter expression should be those in which the sgRNA targeted an inhibitor of the NFkB pathway.
Cells: HEK-293 (Embryonic Kidney Cell Line)
Setup: Ligand Exposure, 8 Days, Interleukin-1 β 0.003 ng/mL
Phenotype: regulation of signal transduction phenotype
